# SARS-BatSRBD_48Hour_23935999_GSE47962

Organism: Homo sapiens
Source: Harmonizome dataset GEO Signatures of Differentially Expressed Genes for Viral Infections
Set type: virus perturbation
Association: gene-virus associations by differential expression of gene following viral infection
Measurement: gene expression by microarray

Increased expression (300):
MDH2, ZBTB7A, DDX54, NSMCE3, NECAB3, GGT7, GDF11, SREBF2, TRIM11, TJAP1, PTPRG, TIMM29, PGD, SNRNP48, LYSET, ABCB6, YTHDF1, LMTK3, ACOT2, SERPINB3, CDK9, IFIT2, ATG4D, MST1, PGGHG,
HERC5, ABHD14B, E2F4, LEMD2, TAF1C, HCN3, TOB1, PARP6, SLC35D2, BRD2, EIF4ENIF1, ZNF132, IER2, ZNF512B, SLC2A4RG, OXSM, TXNRD1, PDE8B, SLC35A4, NQO2, GSTT2, ACAP3, VPS8, TSC22D4, NOC2L,
PRR12, IFRD2, IL15RA, KSR1, MRPS22, HERC2P2, MTHFR, PAQR4, GANAB, ILF3, GALNT12, POU3F1, PCMTD2, FAM168A, RNF185, UBE2I, SRSF6, LARP1, GEMIN4, ROCK2, LIN37, DNAJC4, FAM174C, NFKBID, TRAF6,
CA8, JMJD7-PLA2G4B, TEX261, PPIL2, DUSP1, SIRAL2, ZNF552, VPS13C, MAML1, TMEM52, UNC119, ARHGAP12, RIGI, NMT1, TOP1MT, PANK4, KLHL24, TNPO2, BOLA1, PCOLCE, DTX3L, CREBBP, NIT1, NIPSNAP1, AKAP8,
TBC1D3F, FBXO44, PUSL1, CAPN8, MAPK11, MTARC2, DHCR24, FBXO24, PROM2, ASMTL-AS1, DGKD, SEMA4C, BCL6, PTAR1, GUSBP1, ZNF280D, SDHAP1, PSMD3, TMEM101, IFI27, SLC13A2, POLDIP2, ELAVL1, ZNF587, IGSF8,
ZSWIM6, UBE2MP1, RAI1, MAN2A2, LOC93622, CLCN4, KAT8, PRSS8, MATN4, KLHL26, DMPK, TRMT2A, DBI, AHRR, MAU2, CSK, TSPAN13, CXCL17, ST7-AS1, ANKRD23, CBX4, TAF6L, SRXN1, IRF2BP1, RUNX3,
ATG4B, UBAP2, LOC220729, DHX35, HOMEZ, PPP1R35, ARHGEF10L, NKTR, ZNF652, MRPL16, TLE5, CNP, CISD3, ZNF276, NAGPA, G6PC3, LOC100288069, OSBPL5, EGFL7, LRSAM1, PDE6D, BCL2L13, IFIT5, PIGP, ACOT1,
BCS1L, PIP4P1, SLC68A1, SFXN2, CHTF8, PDK2, BSDC1, ERVH-4, E2F6, FOLR3, CHP2, STK38, ABCF3, CAMTA2, UBAP2L, UBA5, INO80E, ZNF589, ORMDL3, ATXN7L3, RNF125, IP6K2, CYBC1, ZNF398, SYVN1,
ATAD3B, STXBP6, GPR108, FAM156A, AFG3L2, YPEL3, IFI6, MAP2K1, SLC67A1, ZNF687, PTPN23, ARL14EP, PRKRIP1, PDXDC2P-NPIPB14P, RNF220, ABTB1, HDHD5, ANKRD27, AACS, NPR2, USP18, TUG1, SDHAP2, PPP6R2, GRB7,
POGK, CTDSP1, SLC39A7, ZRANB3, UBE3A, ZNF433, MUTYH, WHAMM, SUPT6H, SPRED2, NBPF3, SYNE4, SERPINB4, TMEM177, RING1, TMC6, PARP16, TRIM41, IFIT3, NFX1, PIK3R2, ASPG, RGP1, H2AC12, ARHGEF2,
IQCH-AS1, WDR45, ALOX12P2, OBSCN, DUSP23, PRR5, STIM1, DUOX1, CLPTM1L, PCBP2, CAPN5, FCGRT, EYA2, NDP, ILRUN, TMUB2, GULP1, PPP1R9B, SNORA70, VMP1, SNX27, SERGEF, ZNF37BP, STAMBP, ASCC2,
LYSMD1, TTC17, ALG1, FHIT, FASTK, NOXO1, ZNF16, NAV1, LIPH, TMEM186, ZC3HAV1, DVL1, PLCH2, KRTCAP3, DCAF7, GOT1, RNF114, LINC00526, AMH, SCO1, LAT, NAGLU, SLC26A11, POLR2H, LMTK2

Decreased expression (300):
DDX52, PPP3CA, RBM28, EXOC5, MYOF, IFT20, NIPSNAP3A, GNPDA2, SLC25A24, LRRC57, NUP107, BTBD1, TRIP12, SH3RF1, FLJ23867, KDM5B, PEX7, NET1, RYBP, CLDN7, RBBP8, JAK1, YWHAQ, RAC1, ZCCHC17,
ATP2B4, ZC4H2, FEZ2, BBS10, KPNA3, ARL6IP5, LPGAT1, MORF4L1, SRP9, ITGAE, VTI1B, DYM, ATP2C1, SPICE1, MTX2, G3BP2, DTWD1, BBS7, GTF2H2B, UBE2L3, NKAP, RBIS, CYP20A1, TPM3, LOC100507460,
GPAM, RNF11, YWHAH, CTSO, TMEM154, GOPC, NDUFA12, UBE2B, RPAP3, NIN, PAIP2, VPS35, ARLN, DNAJB6, RP9, ZNF320, KIFBP, RASA1, ELP1, MED10, GEMIN6, CCT5, FNTA, EIF3A, CREB3L2,
MOB1A, CCDC82, RPP40, SNX7, HLTF, GNG12, BTBD8, IL27RA, DDX6, SH3D19, ARL13B, GTF2I, PRKAR1A, TIMM23, PALMD, MGAT2, THAP1, LEPROTL1, MAP4K5, UFM1, VPS41, SMN2, AKAP13, MRPL33, AP2B1,
STARD3NL, C6orf58, ATXN1, MID1, MTPN, PAFAH1B2, VPS13B, PARK7, TCP1, HAT1, CGRRF1, GOLPH3L, REXO2, DNAJC3-DT, MOSPD1, STARD13, NOL9, PSMB4, USB1, NDFIP2, NAP1L4, SH3BGRL, KPNB1, ENOX2, SCLT1,
RNF103, RBM12, RHBDL2, TCEAL5, TJP1, PPP1R2, SMN1, MAP4K4, CACUL1, MNAT1, ARHGAP21, TMEM128, ABITRAM, RNF6, CBX1, EBNA1BP2, CLIP1, POLD3, NDUFA7, PIGK, DAPP1, CANX, SOAT1, TSLIG3A, LINC00115,
MDFIC, TRIP4, MYO6, GAS5-AS1, SGK3, PARN, NSUN3, C3orf38, CDCP1, MPZL3, ZNF721, DDX24, STRAP, VRK2, TMED10P1, ETNK1, C17orf75, CHORDC1, CEP290, SECISBP2, CNOT6, KIAA1191, BRD3, PSMA7, SLC25A13,
CDADC1, COQ10B, PAPOLA, AIDA, DCLK1, LNPK, HACD3, EPRS1, LRIF1, PHAX, NSMCE1, DIPK1A, CCDC90B, FBXO7, SMNDC1, DHRS9, RNF139, MDP1, NAA35, TMEM181, CCT6A, EFCAB11, YWHAB, COX16, RNF32-DT,
COX17, MAPRE1, SEC11A, CLN5, GRK3, MACROH2A1, KRCC1, SRPK2, SPRTN, CCT2, FRK, MYO5A, LOC730102, GPX4, DRAM2, KLHL12, C2orf15, GTF3C6, TWF1, KCMF1, DPH3, TUBA1B, MARCKS, CCDC112, MAP3K2,
OTUD4, CLCN3, CRLF3, CEP63, SMC6, CNPY3, ZFAND6, COG6, HMGN4, NMT2, RAP1B, CMTM6, LIMA1, GXYLT1, KRABD5, EMBP1, DYNC1I2, GAR1, RGPD5, ELMOD2, STAM2, ZC3H12C, SKAP2, ZNF436-AS1, DSP,
IGSF3, CDK6, PSMC3IP, THAP10, GTF2E2, ODF2L, NOP10, RLF, S100A10, SOWAHA, DOK1, PALS1, TMOD3, RPA2, PPP2R2A, PSMD10, NFASC, BTBD10, RTCA, CKAP5, EMB, CCDC34, LOC645166, CAPRIN1, GSKIP,
DNAAF2, ARMC10, PPIL1, XRCC5, TATDN3, TFG, UBE2N, KATNA1, LAPTM4A, CHCHD1, HYPK, RRAGC, ALS2, TBC1D9, PBLD, SDHC, GTF3C4, RBM27, PDZD8, MMP13, COMMD8, SERINC3, SMARCE1, CWC27, TCP11L2

Study: GSE47962
Link: http://www.ncbi.nlm.nih.gov/geo/query/acc.cgi?acc=GSE47962
